Organism: Homo sapiens
Source: Harmonizome dataset CMAP Signatures of Differentially Expressed Genes for Small Molecules
Set type: small molecule perturbation
Association: gene-small molecule associations by differential expression of gene following small molecule perturbation
Measurement: gene expression by microarray

Increased expression (97):
FERMT1, PCDHB13, SLC2A11, RHBDF2, HLA-F, LUZP1, PSG4, DUSP9, ATP13A3, ST20, RUSF1, TRAIP, NEK11, SDC2, RAB35, ITGA2B, FASLG, PDE3B, HPX, BCL11B, PLPP3, IL27RA, ST3GAL1, SLC1A7, ALPK1,
RNMT, PCDH9, ATF2, KCNH2, GREB1L, CIDEC, SLC30A5, CSPG5, VIPR2, CNTNAP2, VIPR1, TMEM121, LHPP, ELF2, ZNF444, PLPPR2, AAGAB, PDE4DIP, ADGRL1, PVT1, VEGFB, IGFBP6, TRMT61A, SIPA1L3, KRT17,
TIPARP, ALDH1A3, ITGA3, AP1S1, ZNF205, MGC12488, H4C3, STMN1, SERBP1, ZNF747, RBM5, DLX2, ADAM22, CYP1B1, PRAMEF11, USP2, CES2, ZBTB7A, CUL9, NUP42, SLC20A2, SUGP1, SLC25A37, SCAF4, NCAPH2,
PRMT7, NUDT18, LINC03124, TNFAIP3, SFXN3, BAX, RIN3, HTR1E, LOC644450, NPEPPS, CDC42EP3, GABPA, RPL23, DDIT4, BCKDHB, PPP3R1, CYP1A1, COMMD4, REL, DIS3, HIRA, EIF1

Decreased expression (97):
ACADS, ACTR8, ADCY6, AIDA, AMIGO2, APPL2, ATAD5, BPGM, C8orf44, C9orf40, CA2, CFD, CHML, COQ6, CRYBG3, CWC25, CWF19L1, DCTN6, DGAT1, DKK1, DNAL4, ENTPD5, EPHA2, ERMP1, EXD3,
FADS2, FSTL3, GAB2, GOLGA8B, GRPR, GTPBP2, H2AC13, H2BC10, HDAC11, HOXA4, IDI2-AS1, JAK2, JOSD1, KCTD17, KDM7A, LSM14B, MACO1, MAPK8IP1, MAPKBP1, MGAT4A, MICAL3, MMP15, MOCS3, MVD, NEAT1,
NME5, NPFFR1, NPY5R, NR2C2, OAS3, OGFRL1, OSGEPL1, P2RX4, PARP16, PGR, PIGN, PIM2, PLAC1, PLCB3, PLEKHF1, PLPP2, PLXNB3, POMT2, PPP1R3C, RAB5C, RAB8B, RGS19, RNF146, SAYSD1, SCD5,
SENP2, SERPINA5, SGCG, SGPP1, SH3GLB2, SLC16A10, SLC66A1, STAG3, STK16, STK25, TMEM230, TNRC6B, UBE2W, ULBP2, WDR76, ZBTB39, ZNF134, ZNF137P, ZNF280D, ZNF34, ZNF37BP, ZNF606

Set: 6-bromoindirubin-3'-oxime-6589
